Gene set: CPC006 HT29 24H-unc0321-10.0
Species: Homo sapiens
Database: Enrichr library LINCS L1000 Chem Pert
Set type: genes differentially expressed after treatment with a drug or compound
Resource: https://clue.io/

Up-regulated or higher (76):
ABR ACO2 ACOX1 ADGRG1 AKAP13 AKR1C1 ALDH1L1 ALPK1 AMOT APOOL ARMC6 ATAD2 BBIP1 BICD1 CALM3 CCND2 CDH6 CEP104 CFAP68 CHN1 CNOT1 CRKL CTTN DCAF11 DDB2
DENR DGCR6L DTX2 DUSP26 DYNC1LI2 EI24 EPRS1 ERG28 ESM1 FAM120A FGA FUBP1 FZD9 GRK6 GRM4 HEXB HK1 IDUA IGFBP1 INF2 KCND2 KDR LRCH1 MARS1 MPC2
MSX1 NCAPD2 NEU2 NPHP4 NR2F6 NRSN2 NRTN NUDT2 ODR4 P4HA2 PPP1R14B PRB1 PRMT8 PROS1 PTGS2 RAD50 RTN3 SORBS3 TAF1A TAX1BP1 TCTA TG ZSCAN5A ZSWIM1 ZWILCH
ZWINT

Down-regulated or lower (68):
- ABHD2 (abhydrolase domain containing 2, acylglycerol lipase)
- AHNAK (AHNAK nucleoprotein)
- AMACR (alpha-methylacyl-CoA racemase)
- ARF1 (ARF GTPase 1)
- ARHGAP25 (Rho GTPase activating protein 25)
- ARHGEF2 (Rho/Rac guanine nucleotide exchange factor 2)
- ASIC2 (acid sensing ion channel subunit 2)
- ASMT (acetylserotonin O-methyltransferase)
- ASRGL1 (asparaginase and isoaspartyl peptidase 1)
- ATG2B (autophagy related 2B)
- ATP2B1 (ATPase plasma membrane Ca2+ transporting 1)
- ATP5F1C (ATP synthase F1 subunit gamma)
- ATXN7L1 (ataxin 7 like 1)
- AURKA (aurora kinase A)
- BGN (biglycan)
- BHLHE40 (basic helix-loop-helix family member e40)
- C6orf47 (chromosome 6 open reading frame 47)
- CACNB1 (calcium voltage-gated channel auxiliary subunit beta 1)
- CARMIL1 (capping protein regulator and myosin 1 linker 1)
- CCDC15 (coiled-coil domain containing 15)
- CCND3 (cyclin D3)
- CCNF (cyclin F)
- CD44 (CD44 molecule (IN blood group))
- CDHR1 (cadherin related family member 1)
- CHMP1B (charged multivesicular body protein 1B)
- CHST3 (carbohydrate sulfotransferase 3)
- CIAPIN1 (cytokine induced apoptosis inhibitor 1)
- CLDN7 (claudin 7)
- CNIH1 (cornichon family member 1)
- COL1A1 (collagen type I alpha 1 chain)
- CPNE6 (copine 6)
- CROCC (ciliary rootlet coiled-coil, rootletin)
- CYLD (CYLD lysine 63 deubiquitinase)
- DDIT4 (DNA damage inducible transcript 4)
- DEPDC5 (DEP domain containing 5, GATOR1 subcomplex subunit)
- DPP6 (dipeptidyl peptidase like 6)
- ECHDC1 (ethylmalonyl-CoA decarboxylase 1)
- EGFL6 (EGF like domain multiple 6)
- EML3 (EMAP like 3)
- ESR1 (estrogen receptor 1)
- ESRRA (estrogen related receptor alpha)
- FAM13A (family with sequence similarity 13 member A)
- FAM149B1 (family with sequence similarity 149 member B1)
- FAM153A (family with sequence similarity 153 member A)
- FKBP4 (FKBP prolyl isomerase 4)
- FOXG1 (forkhead box G1)
- GCAT (glycine C-acetyltransferase)
- GFRA2 (GDNF family receptor alpha 2)
- GINS1 (GINS complex subunit 1)
- GMCL1 (germ cell-less 1, spermatogenesis associated)
- GNA11 (G protein subunit alpha 11)
- GULP1 (GULP PTB domain containing engulfment adaptor 1)
- HCG4B (HLA complex group 4B)
- HDAC6 (histone deacetylase 6)
- HTRA1 (HtrA serine peptidase 1)
- KLHL21 (kelch like family member 21)
- LINC00652 (long independently transcribed non-coding RNA 652)
- LPGAT1 (lysophosphatidylglycerol acyltransferase 1)
- MVB12B (multivesicular body subunit 12B)
- NOS3 (nitric oxide synthase 3)
- NPC1 (NPC intracellular cholesterol transporter 1)
- OR2W1 (olfactory receptor family 2 subfamily W member 1)
- PRKACA (protein kinase cAMP-activated catalytic subunit alpha)
- SH3BP5 (SH3 domain binding protein 5)
- TENT4A (terminal nucleotidyltransferase 4A)
- ZSCAN12 (zinc finger and SCAN domain containing 12)
- ZSCAN16 (zinc finger and SCAN domain containing 16)
- ZYX (zyxin)
